# CPC001 VCAP 24H-sr 49059-10.0

Organism: Homo sapiens
Source: Enrichr library LINCS L1000 Chem Pert
Set type: genes differentially expressed after treatment with a drug or compound
Resource: https://clue.io/

Up-regulated or higher (8):
- ALDH6A1 (aldehyde dehydrogenase 6 family member A1)
- CCHCR1 (coiled-coil alpha-helical rod protein 1)
- CDKN2D (cyclin dependent kinase inhibitor 2D)
- CREBBP (CREB binding lysine acetyltransferase)
- CROCC (ciliary rootlet coiled-coil, rootletin)
- HESX1 (HESX homeobox 1)
- TMCO1 (transmembrane and coiled-coil domains 1)
- VPS26C (VPS26 endosomal protein sorting factor C)

Down-regulated or lower (11):
- PPP1R14B (protein phosphatase 1 regulatory inhibitor subunit 14B)
- INTS9 (integrator complex subunit 9)
- NOX4 (NADPH oxidase 4)
- RBCK1 (RANBP2-type and C3HC4-type zinc finger containing 1)
- APOA1 (apolipoprotein A1)
- CBLN1 (cerebellin 1 precursor)
- HAVCR1 (hepatitis A virus cellular receptor 1)
- DTNA (dystrobrevin alpha)
- CACNB2 (calcium voltage-gated channel auxiliary subunit beta 2)
- POLR2I (RNA polymerase II subunit I)
- NCK1 (NCK adaptor protein 1)
